BRD-K92571446_WZ-3105_HT29_24_h_10_um
Homo sapiens, Harmonizome dataset LINCS L1000 CMAP Signatures of Differentially Expressed Genes for Small Molecules

Set type: small molecule perturbation
Association: gene-small molecule associations by differential expression of gene following small molecule perturbation
Measurement: gene expression by L1000 assay

Increased expression (110):
- 1060P11.3
- ADH1B (alcohol dehydrogenase 1B (class I), beta polypeptide)
- ALB (albumin)
- ALDH5A1 (aldehyde dehydrogenase 5 family member A1)
- ANPEP (alanyl aminopeptidase, membrane)
- AP3S1 (adaptor related protein complex 3 subunit sigma 1)
- APOB (apolipoprotein B)
- ASPN (asporin)
- ATF3 (activating transcription factor 3)
- CADM1 (cell adhesion molecule 1)
- CBS (cystathionine beta-synthase)
- CCL20 (C-C motif chemokine ligand 20)
- CCL4 (C-C motif chemokine ligand 4)
- CCN1 (cellular communication network factor 1)
- CCN2 (cellular communication network factor 2)
- CCN3 (cellular communication network factor 3)
- CEP70 (centrosomal protein 70)
- CHI3L1 (chitinase 3 like 1)
- CLC (Charcot-Leyden crystal galectin)
- CLU (clusterin)
- CMC4 (C-X9-C motif containing 4)
- COL11A1 (collagen type XI alpha 1 chain)
- CP (ceruloplasmin)
- CPE (carboxypeptidase E)
- CPM (carboxypeptidase M)
- CSRP2 (cysteine and glycine rich protein 2)
- CTBS (chitobiase)
- CTNNAL1 (catenin alpha like 1)
- CTSV (cathepsin V)
- CYBRD1 (cytochrome b reductase 1)
- CYP27B1 (cytochrome P450 family 27 subfamily B member 1)
- DDHD2 (DDHD domain containing 2)
- DDR2 (discoidin domain receptor tyrosine kinase 2)
- DEFA4 (defensin alpha 4)
- DKK3 (dickkopf Wnt signaling pathway inhibitor 3)
- EFEMP1 (EGF-like fibulin extracellular matrix protein 1)
- EFHC1 (EF-hand domain containing 1)
- EGFL6 (EGF like domain multiple 6)
- EGR1 (early growth response 1)
- EIF5A (eukaryotic translation initiation factor 5A)
- ENPP2 (ectonucleotide pyrophosphatase/phosphodiesterase 2)
- EPAS1 (endothelial PAS domain protein 1)
- ERAP1 (endoplasmic reticulum aminopeptidase 1)
- F13A1 (coagulation factor XIII A chain)
- FBN2 (fibrillin 2)
- FGG (fibrinogen gamma chain)
- FHL1 (four and a half LIM domains 1)
- FOLR1 (folate receptor alpha)
- FOS (Fos proto-oncogene, AP-1 transcription factor subunit)
- GPNMB (glycoprotein nmb)
- H1-2 (H1.2 linker histone, cluster member)
- H2BC4 (H2B clustered histone 4)
- HLA-DQA1 (major histocompatibility complex, class II, DQ alpha 1)
- IFITM1 (interferon induced transmembrane protein 1)
- IGFBP2 (insulin like growth factor binding protein 2)
- IGFBP5 (insulin like growth factor binding protein 5)
- IGFBP7 (insulin like growth factor binding protein 7)
- IL13RA2 (interleukin 13 receptor subunit alpha 2)
- ISYNA1 (inositol-3-phosphate synthase 1)
- LAMP3 (lysosome associated membrane protein 3)
- LDOC1 (LDOC1 regulator of NFKB signaling)
- LOX (lysyl oxidase)
- LRRC17 (leucine rich repeat containing 17)
- LTBP1 (latent transforming growth factor beta binding protein 1)
- MEF2C (myocyte enhancer factor 2C)
- MFAP2 (microfibril associated protein 2)
- MME (membrane metalloendopeptidase)
- MSLN (mesothelin)
- MT1F (metallothionein 1F)
- MXRA7 (matrix remodeling associated 7)
- OXCT1 (3-oxoacid CoA-transferase 1)
- PDIA5 (protein disulfide isomerase family A member 5)
- PLAGL1 (PLAG1 like zinc finger 1)
- PLPBP (pyridoxal phosphate binding protein)
- PLVAP (plasmalemma vesicle associated protein)
- PROS1 (protein S)
- PRSS21 (serine protease 21)
- RBKS (ribokinase)
- RBP4 (retinol binding protein 4)
- RUBCNL (rubicon like autophagy enhancer)
- SAT1 (spermidine/spermine N1-acetyltransferase 1)
- SCD5 (stearoyl-CoA desaturase 5)
- SCGB2A1 (secretoglobin family 2A member 1)
- SDC2 (syndecan 2)
- SELENOP (selenoprotein P)
- SERPINF1 (serpin family F member 1)
- SFRP4 (secreted frizzled related protein 4)
- SH3BP5 (SH3 domain binding protein 5)
- SH3YL1 (SH3 and SYLF domain containing 1)
- SHANK2 (SH3 and multiple ankyrin repeat domains 2)
- SKP1 (S-phase kinase associated protein 1)
- SLC25A36 (solute carrier family 25 member 36)
- SLC6A8 (solute carrier family 6 member 8)
- SOD2 (superoxide dismutase 2)
- SPARC (secreted protein acidic and cysteine rich)
- ST6GALNAC2 (ST6 N-acetylgalactosaminide alpha-2,6-sialyltransferase 2)
- STC1 (stanniocalcin 1)
- TCF4 (transcription factor 4)
- TFDP2 (transcription factor Dp-2)
- TFPI2 (tissue factor pathway inhibitor 2)
- THY1 (Thy-1 cell surface antigen)
- TMEM45A (transmembrane protein 45A)
- TMSB15A (thymosin beta 15A)
- TPMT (thiopurine S-methyltransferase)
- TTC3 (tetratricopeptide repeat domain 3)
- TUSC3 (tumor suppressor candidate 3)
- TWIST1 (twist family bHLH transcription factor 1)
- VEGFA (vascular endothelial growth factor A)
- VTCN1 (V-set domain containing T cell activation inhibitor 1)
- YPEL5 (yippee like 5)

Decreased expression (87):
- TSPAN8 (tetraspanin 8)
- MRPL17 (mitochondrial ribosomal protein L17)
- ATP2A2 (ATPase sarcoplasmic/endoplasmic reticulum Ca2+ transporting 2)
- GPX2 (glutathione peroxidase 2)
- CDK1 (cyclin dependent kinase 1)
- SLC16A3 (solute carrier family 16 member 3)
- LCN2 (lipocalin 2)
- AHNAK (AHNAK nucleoprotein)
- LASP1 (LIM and SH3 protein 1)
- UBE2I (ubiquitin conjugating enzyme E2 I)
- GLOD4 (glyoxalase domain containing 4)
- PIK3C2B (phosphatidylinositol-4-phosphate 3-kinase catalytic subunit type 2 beta)
- MRPS30 (mitochondrial ribosomal protein S30)
- PCNA (proliferating cell nuclear antigen)
- EAPP (E2F associated phosphoprotein)
- NRIP1 (nuclear receptor interacting protein 1)
- IGFBP4 (insulin like growth factor binding protein 4)
- KEAP1 (kelch like ECH associated protein 1)
- CALML3 (calmodulin like 3)
- DKK1 (dickkopf Wnt signaling pathway inhibitor 1)
- SUV39H1 (SUV39H1 histone lysine methyltransferase)
- MGAT2 (alpha-1,6-mannosyl-glycoprotein 2-beta-N-acetylglucosaminyltransferase)
- UCK2 (uridine-cytidine kinase 2)
- HSPA2 (heat shock protein family A (Hsp70) member 2)
- SERPINB5 (serpin family B member 5)
- TCN1 (transcobalamin 1)
- WEE1 (WEE1 G2 checkpoint kinase)
- MARCKSL1 (MARCKS like 1)
- CDC25A (cell division cycle 25A)
- DNAJB1 (DnaJ heat shock protein family (Hsp40) member B1)
- SUPT16H (SPT16 homolog, facilitates chromatin remodeling subunit)
- TOP2A (DNA topoisomerase II alpha)
- PRC1 (protein regulator of cytokinesis 1)
- PSMD12 (proteasome 26S subunit, non-ATPase 12)
- AURKA (aurora kinase A)
- NOTCH2 (notch receptor 2)
- LTF (lactotransferrin)
- EIF4E (eukaryotic translation initiation factor 4E)
- SCAND1 (SCAN domain containing 1)
- NUP98 (nucleoporin 98 and 96 precursor)
- TMPO (thymopoietin)
- AKR1B10 (aldo-keto reductase family 1 member B10)
- CEACAM5 (CEA cell adhesion molecule 5)
- RAB14 (RAB14, member RAS oncogene family)
- POLE2 (DNA polymerase epsilon 2, accessory subunit)
- ADO (2-aminoethanethiol dioxygenase)
- TFF1 (trefoil factor 1)
- ITGA6 (integrin subunit alpha 6)
- UBE2C (ubiquitin conjugating enzyme E2 C)
- SFN (stratifin)
- G3BP1 (G3BP stress granule assembly factor 1)
- AGR2 (anterior gradient 2, protein disulphide isomerase family member)
- S100P (S100 calcium binding protein P)
- FBL (fibrillarin rRNA 2'-O-methyltransferase)
- TMEM97 (transmembrane protein 97)
- YWHAE (tyrosine 3-monooxygenase/tryptophan 5-monooxygenase activation protein epsilon)
- ALDH3A1 (aldehyde dehydrogenase 3 family member A1)
- LYZ (lysozyme)
- UBE2A (ubiquitin conjugating enzyme E2 A)
- TIMM9 (translocase of inner mitochondrial membrane 9)
- FABP5 (fatty acid binding protein 5)
- CXCL14 (C-X-C motif chemokine ligand 14)
- MYLK (myosin light chain kinase)
- CRK (CRK proto-oncogene, adaptor protein)
- CDC42EP4 (CDC42 effector protein 4)
- ATP1B1 (ATPase Na+/K+ transporting subunit beta 1)
- CSE1L (chromosome segregation 1 like)
- TIAM1 (TIAM Rac1 associated GEF 1)
- TFF3 (trefoil factor 3)
- IMP3 (IMP U3 small nucleolar ribonucleoprotein 3)
- H2AX (H2A.X variant histone)
- TOX3 (TOX high mobility group box family member 3)
- XBP1 (X-box binding protein 1)
- CCNA2 (cyclin A2)
- CLTC (clathrin heavy chain)
- TOMM70 (translocase of outer mitochondrial membrane 70)
- TIPARP (TCDD inducible poly(ADP-ribose) polymerase)
- HSPA8 (heat shock protein family A (Hsp70) member 8)
- PLK1 (polo like kinase 1)
- ALDH1A1 (aldehyde dehydrogenase 1 family member A1)
- UBE2S (ubiquitin conjugating enzyme E2 S)
- HPGD (15-hydroxyprostaglandin dehydrogenase)
- NAV3 (neuron navigator 3)
- MLPH (melanophilin)
- FEN1 (flap structure-specific endonuclease 1)
- MRPS2 (mitochondrial ribosomal protein S2)
- USP1 (ubiquitin specific peptidase 1)
